CPC013 MCF7 6H-BRD-K68202742 (trichostatin a)-10.0
Homo sapiens, Enrichr library LINCS L1000 Chem Pert

Set type: genes differentially expressed after treatment with a drug or compound
Resource: https://clue.io/

Up-regulated or higher (177):
BIRC2, NR0B1, HIGD1B, APAF1, DUSP1, KIF18B, C10orf95, OGFRL1, NOP14-AS1, TEDC2, ARHGAP28, PIK3R4, TRIM2, PLS1, AP2B1, HTR3A, DTX2, TMEM156, MTMR7, CMPK1, CD163, BEST2, KAT8, DPM2, ZXDC,
DST, DAG1, LIG3, COL18A1, TBC1D9B, CYP2A6, DSG2, NBR1, NEU2, ATXN2L, MELK, PRPF18, H2AX, IDS, RAB3GAP2, TEAD3, ENSA, BAX, MAP3K4, ANK2, DBH, CLPB, AOX1, HES1, APLP1,
NOTCH1, GRK6, RELB, CTBP2, MIA2, BNIP3, CTNNA1, AURKA, PLPBP, ACADL, GTF2H3, LAMP2, NAXD, CARD8, APOE, EXOC7, NR0B2, FRS2, COL1A1, EN2, CPNE6, ANGPTL2, PROM1, AKR1C3, ARID1A,
SLC30A10, RADX, ABR, LAMA3, F10, NPTN, MAP2K2, PPIG, CPNE3, COPS7B, ARL4C, CCNA1, ANKRA2, FUT1, PID1, DLGAP1, FKBP3, ASL, VCAM1, DKFZP434A062, PROS1, CPN2, CACNA1D, CRH, AKAP17A,
CEP68, CA12, GRN, CFH, DAPK1, CAPRIN1, UCP3, ADCYAP1, PAGR1, AQP4, C6orf120, APBB2, CNPPD1, CYP2E1, AMHR2, CLU, FBXO24, CTBP1, CALCRL, RASA1, AMDHD2, TAF9B, ZXDB, PTPRC, CCDC144A,
CCNA2, APBA1, FOSL2, CD8B, GHR, CRISP1, DUSP22, POGLUT2, KRT10, ASS1, BICC1, PRR14, CCND2, ATF7IP, HFE, GRM1, RIPOR1, ATP6V0A2, DDR1, BMAL1, FCGR2C, AKAP9, KIR3DL1, ITGA4, NCR3,
COPS8, ALG12, APOOL, CD3E, EPOR, KCND3, GNAS, CCKBR, KAT2B, ID4, CHMP4A, FSTL3, WWC2, CREG1, CEP72, PPP6R1, ITGB4, ASRGL1, TBC1D1, DR1, ANGEL2, GADD45A, TCP11L1, DNASE1L3, ASIP,
CAPN10, ITSN1

Down-regulated or lower (171):
DIMT1, PRR15L, PRDX6, TRIO, HEMK1, ARHGAP32, SESN1, DDT, FDFT1, RPAP1, SHB, ADSL, B4GALT7, FBLN2, ATP5MG, CCN1, VAV3, ACTR5, PRB1, AGK, EBAG9, LINC01565, CDK5RAP3, METTL4, ADD3,
CNN3, CROCC, CD4, CAMK2B, CHD3, GNPAT, ALX3, EDA, KCNK5, PVRIG, CCHCR1, TCERG1, ADCY2, ACTR2, ARL2BP, PCM1, TSPAN3, ASXL2, IFNA2, USP14, ATP2C1, PLK1, KCND3, FAM184A, ASGR1,
ARHGAP25, MYO10, NIPSNAP1, DBP, CYP2A7P1, MYO1F, RPN1, FBXO11, FBN1, TUBB6, LYRM1, AAK1, CASP1, CCNT2, ACTN2, CMKLR1, HLA-DRA, ARAP2, CGA, HLA-DMA, FGFR2, CLIC3, IGF2R, RAB3GAP1, DPH5,
HHEX, FZD1, TRAPPC6A, ABLIM1, BAHCC1, CBX3, RFX5, NVL, B3GALT1, DMP1, BAZ2A, GPR161, HMG20B, CD3G, ARHGEF17, GABRR2, AHSP, SMNDC1, KBTBD2, DSP, ASMT, EDNRB, TMCO1, JMJD6, TSPAN6,
RAC2, EIF4A1, HROB, CD81, ALDOC, EYA2, TCFL5, NOC2L, DNASE1L1, DIPK2B, ELK4, AGPAT5, NALF2, CSPG5, GGCX, YRDC, STAT5B, NOSIP, DHX34, GAPDH, PUM2, ARHGEF12, DAXX, EVA1B, METRN,
ENPP1, GLRX2, ELN, DNAH17, DYRK1B, HADHA, SNTB2, AP1M2, NUP93, KRT8P12, GAL, DNAI2, APC2, ZNF232, DMAC2L, NUP214, PIGV, BLK, PSMC6, APAF1, ARID4B, DIAPH1, DNAJC4, PTGES, DKK3,
CTRL, APMAP, COA1, ATP2A3, OPLAH, B3GNT1, CGGBP1, MNAT1, ARL6IP4, PTPRK, DDX43, CASP3, OXA1L, AASDHPPT, CASP10, ATAT1, NUSAP1, TDP2, CISD1, ATP9A, ERAP1
